Gene set: fenbufen-4743
Species: Homo sapiens
Database: Harmonizome dataset CMAP Signatures of Differentially Expressed Genes for Small Molecules
Set type: small molecule perturbation
Association: gene-small molecule associations by differential expression of gene following small molecule perturbation
Measurement: gene expression by microarray

Increased expression (100):
- AAMDC (adipogenesis associated Mth938 domain containing)
- ABCC3 (ATP binding cassette subfamily C member 3)
- AMPH (amphiphysin)
- APOC1 (apolipoprotein C1)
- APOE (apolipoprotein E)
- BTN3A3 (butyrophilin subfamily 3 member A3)
- BTNL2 (butyrophilin like 2)
- C8A (complement C8 alpha chain)
- CALD1 (caldesmon 1)
- CASP1 (caspase 1)
- CC2D1A (coiled-coil and C2 domain containing 1A)
- CDH8 (cadherin 8)
- CEND1 (cell cycle exit and neuronal differentiation 1)
- CLTC (clathrin heavy chain)
- COL14A1 (collagen type XIV alpha 1 chain)
- COL1A1 (collagen type I alpha 1 chain)
- COMP (cartilage oligomeric matrix protein)
- CPNE7 (copine 7)
- CRAT (carnitine O-acetyltransferase)
- CSHL1 (chorionic somatomammotropin hormone like 1)
- CXCL8 (C-X-C motif chemokine ligand 8)
- DAPK2 (death associated protein kinase 2)
- DDX28 (DEAD-box helicase 28)
- DMP1 (dentin matrix acidic phosphoprotein 1)
- DNALI1 (dynein axonemal light intermediate chain 1)
- EDA (ectodysplasin A)
- EFS (embryonal Fyn-associated substrate)
- EGFR (epidermal growth factor receptor)
- ELOA2 (elongin A2)
- EPB41L3 (erythrocyte membrane protein band 4.1 like 3)
- ESR1 (estrogen receptor 1)
- FAM163A (family with sequence similarity 163 member A)
- FUT6 (fucosyltransferase 6)
- FUT7 (fucosyltransferase 7)
- FYB1 (FYN binding protein 1)
- GABRQ (gamma-aminobutyric acid type A receptor subunit theta)
- GAP43 (growth associated protein 43)
- GLP1R (glucagon like peptide 1 receptor)
- GPD1 (glycerol-3-phosphate dehydrogenase 1)
- GPR68 (G protein-coupled receptor 68)
- GREB1L (GREB1 like retinoic acid receptor coactivator)
- GSN (gelsolin)
- HLA-DQA1 (major histocompatibility complex, class II, DQ alpha 1)
- HOXD11 (homeobox D11)
- IBSP (integrin binding sialoprotein)
- IFI6 (interferon alpha inducible protein 6)
- IFIT1 (interferon induced protein with tetratricopeptide repeats 1)
- IGL (immunoglobulin lambda locus)
- IGLJ3 (immunoglobulin lambda joining 3)
- ITPR3 (inositol 1,4,5-trisphosphate receptor type 3)
- KANSL3 (KAT8 regulatory NSL complex subunit 3)
- KCNJ5 (potassium inwardly rectifying channel subfamily J member 5)
- KCNK12 (potassium two pore domain channel subfamily K member 12)
- KIF1C (kinesin family member 1C)
- KIR2DL2 (killer cell immunoglobulin like receptor, two Ig domains and long cytoplasmic tail 2)
- KLF12 (KLF transcription factor 12)
- LOC284244
- MARK4 (microtubule affinity regulating kinase 4)
- MYL4 (myosin light chain 4)
- MYLK (myosin light chain kinase)
- NDST3 (N-deacetylase and N-sulfotransferase 3)
- NEDD4L (NEDD4 like E3 ubiquitin protein ligase)
- NR4A1 (nuclear receptor subfamily 4 group A member 1)
- OAS1 (2'-5'-oligoadenylate synthetase 1)
- OMD (osteomodulin)
- OR10C1 (olfactory receptor family 10 subfamily C member 1)
- PCDH11Y (protocadherin 11 Y-linked)
- PCNX2 (pecanex 2)
- PDE11A (phosphodiesterase 11A)
- PIK3IP1 (phosphoinositide-3-kinase interacting protein 1)
- POFUT1 (protein O-fucosyltransferase 1)
- POM121L2 (POM121 transmembrane nucleoporin like 2)
- PPARA (peroxisome proliferator activated receptor alpha)
- PPP1R2C (PPP1R2 family member C)
- PPP2R1B (protein phosphatase 2 scaffold subunit Abeta)
- PRDM9 (PR/SET domain 9)
- PRKCA (protein kinase C alpha)
- PRM2 (protamine 2)
- RAB40A (RAB40A, member RAS oncogene family)
- RAP1GAP (RAP1 GTPase activating protein)
- RHBG (Rh family B glycoprotein)
- RNF126P1 (ring finger protein 126 pseudogene 1)
- RUNDC3A (RUN domain containing 3A)
- SERHL2 (serine hydrolase like 2)
- SIRPA (signal regulatory protein alpha)
- SLCO2A1 (solute carrier organic anion transporter family member 2A1)
- SNCA (synuclein alpha)
- SRSF7 (serine and arginine rich splicing factor 7)
- STAB2 (stabilin 2)
- STATH (statherin)
- STK24 (serine/threonine kinase 24)
- TBX5 (T-box transcription factor 5)
- TCL6 (T cell leukemia/lymphoma 6)
- TCP11L1 (t-complex 11 like 1)
- TLX2 (T cell leukemia homeobox 2)
- TNFRSF25 (TNF receptor superfamily member 25)
- VIPR2 (vasoactive intestinal peptide receptor 2)
- ZNF277 (zinc finger protein 277)
- ZNF484 (zinc finger protein 484)
- ZNF507 (zinc finger protein 507)

Decreased expression (100):
- ACBD4 (acyl-CoA binding domain containing 4)
- TUBA3C (tubulin alpha 3c)
- LTBP2 (latent transforming growth factor beta binding protein 2)
- CLCN5 (Cl-/H+ antiporter 5)
- TAOK1 (TAO kinase 1)
- NALF1 (NALCN channel auxiliary factor 1)
- GPX2 (glutathione peroxidase 2)
- POLR3D (RNA polymerase III subunit D)
- FAM131A (family with sequence similarity 131 member A)
- CRY1 (cryptochrome circadian regulator 1)
- GUSBP3 (GUSB pseudogene 3)
- TMC7 (transmembrane channel like 7)
- ADAM15 (ADAM metallopeptidase domain 15)
- AKAP12 (A-kinase anchoring protein 12)
- LINC03124 (long independently transcribed non-coding RNA 3124)
- RALGPS2 (Ral GEF with PH domain and SH3 binding motif 2)
- VIPR1 (vasoactive intestinal peptide receptor 1)
- MOCS3 (molybdenum cofactor synthesis 3)
- ANP32A-IT1 (ANP32A intronic transcript 1)
- ZNF652 (zinc finger protein 652)
- CCDC68 (coiled-coil domain containing 68)
- UBOX5 (U-box domain containing 5)
- SYCP2 (synaptonemal complex protein 2)
- DIXDC1 (DIX domain containing 1)
- PMCH (pro-melanin concentrating hormone)
- ZNF532 (zinc finger protein 532)
- CLGN (calmegin)
- EGFL7 (EGF like domain multiple 7)
- PIGN (phosphatidylinositol glycan anchor biosynthesis class N)
- HMOX1 (heme oxygenase 1)
- FAM204A (family with sequence similarity 204 member A)
- TWF2 (twinfilin actin binding protein 2)
- DSC2 (desmocollin 2)
- PHEX (phosphate regulating endopeptidase X-linked)
- DOCK4 (dedicator of cytokinesis 4)
- MTERF4 (mitochondrial transcription termination factor 4)
- ZNF516 (zinc finger protein 516)
- SLC6A14 (solute carrier family 6 member 14)
- TCTN2 (tectonic family member 2)
- ARMC6 (armadillo repeat containing 6)
- ZNF286A (zinc finger protein 286A)
- ENO2 (enolase 2)
- GINS4 (GINS complex subunit 4)
- PRR14L (proline rich 14 like)
- FAAP24 (FA core complex associated protein 24)
- LIN7A (lin-7 cell polarity scaffold A)
- ZNF34 (zinc finger protein 34)
- CHRM3 (cholinergic receptor muscarinic 3)
- FAM110B (family with sequence similarity 110 member B)
- ST3GAL5 (ST3 beta-galactoside alpha-2,3-sialyltransferase 5)
- ZNF552 (zinc finger protein 552)
- KDM7A (lysine demethylase 7A)
- SLC68A1 (solute carrier family 68 member 1)
- TRIM36 (tripartite motif containing 36)
- SLC47A1 (solute carrier family 47 member 1)
- VASH2 (vasohibin 2)
- ACTR8 (actin related protein 8)
- ACADSB (acyl-CoA dehydrogenase short/branched chain)
- LOC730101 (uncharacterized LOC730101)
- SMG1 (SMG1 nonsense mediated mRNA decay associated PI3K related kinase)
- ETAA1 (ETAA1 activator of ATR kinase)
- PDIA3 (protein disulfide isomerase family A member 3)
- EXD3 (exonuclease 3'-5' domain containing 3)
- ZNF253 (zinc finger protein 253)
- ZNF16 (zinc finger protein 16)
- APBB3 (amyloid beta precursor protein binding family B member 3)
- ZNF696 (zinc finger protein 696)
- SLC17A5 (solute carrier family 17 member 5)
- PROS1 (protein S)
- WDR91 (WD repeat domain 91)
- MYL12A (myosin light chain 12A)
- SUZ12P1 (SUZ12 pseudogene 1)
- DEF6 (DEF6 guanine nucleotide exchange factor)
- H2BC4 (H2B clustered histone 4)
- GBP2 (guanylate binding protein 2)
- STEEP1 (STING1 ER exit protein 1)
- RFPL3 (ret finger protein like 3)
- PGR (progesterone receptor)
- ANKEF1 (ankyrin repeat and EF-hand domain containing 1)
- DAPP1 (dual adaptor of phosphotyrosine and 3-phosphoinositides 1)
- TNKS2 (tankyrase 2)
- S100A9 (S100 calcium binding protein A9)
- CES3 (carboxylesterase 3)
- TMEM242 (transmembrane protein 242)
- S100A2 (S100 calcium binding protein A2)
- DNM3 (dynamin 3)
- DGKE (diacylglycerol kinase epsilon)
- MAP3K8 (mitogen-activated protein kinase kinase kinase 8)
- HIRA (histone cell cycle regulator)
- TEP1 (telomerase associated protein 1)
- NKAIN1 (sodium/potassium transporting ATPase interacting 1)
- ATP8B2 (ATPase phospholipid transporting 8B2)
- VEGFB (vascular endothelial growth factor B)
- IREB2 (iron responsive element binding protein 2)
- LGALS4 (galectin 4)
- C1orf159 (chromosome 1 open reading frame 159)
- GAMT (guanidinoacetate N-methyltransferase)
- CCP110 (centriolar coiled-coil protein 110)
- PAIP2B (poly(A) binding protein interacting protein 2B)
- RHBDD3 (rhomboid domain containing 3)
